Gene list: CPC009 A549 24H-BRD-K86086851-10.0
Species: Homo sapiens
Database: Enrichr library LINCS L1000 Chem Pert
Set type: genes differentially expressed after treatment with a drug or compound
Resource: https://clue.io/

Up-regulated or higher (77):
- ABCA5 (ATP binding cassette subfamily A member 5)
- ABCA6 (ATP binding cassette subfamily A member 6)
- ABHD6 (abhydrolase domain containing 6, acylglycerol lipase)
- ACTL7A (actin like 7A)
- ADAMTS8 (ADAM metallopeptidase with thrombospondin type 1 motif 8)
- AGL (amylo-alpha-1,6-glucosidase and 4-alpha-glucanotransferase)
- ALDH1A3 (aldehyde dehydrogenase 1 family member A3)
- ALMS1 (ALMS1 centrosome and basal body associated protein)
- ARF6 (ARF GTPase 6)
- ARHGAP19 (Rho GTPase activating protein 19)
- ARHGAP22 (Rho GTPase activating protein 22)
- ATP8B2 (ATPase phospholipid transporting 8B2)
- BACH1 (BTB domain and CNC homolog 1)
- BNIP3 (BCL2 interacting protein 3)
- BTNL2 (butyrophilin like 2)
- C1orf56 (chromosome 1 open reading frame 56)
- CCKAR (cholecystokinin A receptor)
- CEND1 (cell cycle exit and neuronal differentiation 1)
- CEP68 (centrosomal protein 68)
- CLCNKB (chloride voltage-gated channel Kb)
- CLU (clusterin)
- COCH (cochlin)
- COX5A (cytochrome c oxidase subunit 5A)
- COX6A1 (cytochrome c oxidase subunit 6A1)
- COX7A2 (cytochrome c oxidase subunit 7A2)
- COX7B (cytochrome c oxidase subunit 7B)
- CRHR2 (corticotropin releasing hormone receptor 2)
- CROCCP3 (CROCC pseudogene 3)
- DPYSL4 (dihydropyrimidinase like 4)
- DUSP26 (dual specificity phosphatase 26)
- ENSA (endosulfine alpha)
- EPHA3 (EPH receptor A3)
- EZH2 (enhancer of zeste 2 polycomb repressive complex 2 subunit)
- FASTKD1 (FASTK mitochondrial RNA regulator 1)
- FBLN2 (fibulin 2)
- FBXO24 (F-box protein 24)
- FGA (fibrinogen alpha chain)
- GMFB (glia maturation factor beta)
- GNG5 (G protein subunit gamma 5)
- HMOX1 (heme oxygenase 1)
- HTR3A (5-hydroxytryptamine receptor 3A)
- IDS (iduronate 2-sulfatase)
- IGLV6-57 (immunoglobulin lambda variable 6-57)
- ITGA4 (integrin subunit alpha 4)
- ITGA8 (integrin subunit alpha 8)
- ITM2B (integral membrane protein 2B)
- ITSN1 (intersectin 1)
- KERA (keratocan)
- KIF18B (kinesin family member 18B)
- KNL1 (kinetochore scaffold 1)
- LHCGR (luteinizing hormone/choriogonadotropin receptor)
- LOC100507619
- MARCHF1 (membrane associated ring-CH-type finger 1)
- MDN1 (midasin AAA ATPase 1)
- MIA2 (MIA SH3 domain ER export factor 2)
- NCKAP1 (NCK associated protein 1)
- NFIB (nuclear factor I B)
- NPM1 (nucleophosmin 1)
- NR4A2 (nuclear receptor subfamily 4 group A member 2)
- NRP1 (neuropilin 1)
- NRXN2 (neurexin 2)
- PIGF (phosphatidylinositol glycan anchor biosynthesis class F)
- PLXNB2 (plexin B2)
- POU4F2 (POU class 4 homeobox 2)
- PPAN (peter pan homolog)
- PRDM2 (PR/SET domain 2)
- PTMA (prothymosin alpha)
- RASA1 (RAS p21 protein activator 1)
- RENBP (renin binding protein)
- SLC27A3 (solute carrier family 27 member 3)
- SYTL2 (synaptotagmin like 2)
- TAF7L (TATA-box binding protein associated factor 7 like)
- TCF12 (transcription factor 12)
- ULK2 (unc-51 like autophagy activating kinase 2)
- VIPAS39 (VPS33B interacting protein, apical-basolateral polarity regulator, spe-39 homolog)
- WFDC8 (WAP four-disulfide core domain 8)
- WSB1 (WD repeat and SOCS box containing 1)

Down-regulated or lower (128):
NPC1 APOE RAB3GAP1 MAMLD1 DPT BCKDK ATP9B RAC2 OTUB1 RNH1 HARS1 CCND3 HGFAC VAT1 EHD1 ADM FRZB DEGS1 PRB1 ADSL HCG4B GABRR2 ACTB CERS4 CHD3
PMP22 CDK1 PSME2 APOOL FTSJ1 ATPAF2 PTPRF DLG3 ARL3 ELK4 GFI1B ANGPT2 COL4A1 MTCL1 BZW1 CDHR1 INPP1 HEBP1 CYP4A11 DSP ERLIN1 CCHCR1 ADGRB1 ST3GAL6 BABAM2
CHRNG CREB1 CYP2R1 PMPCA COPZ2 CXCR4 LINC01558 ACAP1 ALOXE3 C2 ACOT7 PRKACA ATF7IP RBM15B ARIH1 HK1 ERAP1 TMEM109 KHDC4 ATXN2L ARFGEF1 MIF GATA4 NPRL2 ACAT2
ACO2 BCL10 BAHD1 PGRMC1 PNLIPRP2 CCL5 APOB PLEKHJ1 LINC00588 MISP SATB1 GAS1 ARHGEF3 DCAF8 HS2ST1 LIN7A ACOX1 HLF ZNF586 NR2F6 FGFR2 HIKESHI ELAVL1 CGGBP1 CASP3
BCAN ZMIZ1 FOLH1 LSR GART HLTF ATG9A CSNK1G1 TPD52L2 BTK REX1BD KIF20A EHMT1 ARAP2 GYG2 SKIC2 CORO1A CYB5B EPS8 LAMA3 BLCAP ABCG1 NPBWR2 HNRNPH2 ACACB
DEFA6 PLA2G4A ATP2C1
